# CPC013 NPC 24H-f4679-10.0

Organism: Homo sapiens
Source: Enrichr library LINCS L1000 Chem Pert
Set type: genes differentially expressed after treatment with a drug or compound
Resource: https://clue.io/

Up-regulated or higher (71):
- AAGAB (alpha and gamma adaptin binding protein)
- ACD (ACD shelterin complex subunit and telomerase recruitment factor)
- ADCY1 (adenylate cyclase 1)
- ANKRD12 (ankyrin repeat domain 12)
- AP1S1 (adaptor related protein complex 1 subunit sigma 1)
- ARHGEF10 (Rho guanine nucleotide exchange factor 10)
- ASAP2 (ArfGAP with SH3 domain, ankyrin repeat and PH domain 2)
- ATP6V1E1 (ATPase H+ transporting V1 subunit E1)
- BAHCC1 (BAH domain and coiled-coil containing 1)
- BMP3 (bone morphogenetic protein 3)
- CARD8 (caspase recruitment domain family member 8)
- CASKIN2 (CASK interacting protein 2)
- CD81 (CD81 molecule)
- CDH3 (cadherin 3)
- CDT1 (chromatin licensing and DNA replication factor 1)
- CLEC10A (C-type lectin domain containing 10A)
- CLN3 (CLN3 lysosomal/endosomal transmembrane protein, battenin)
- CNPPD1 (cyclin Pas1/PHO80 domain containing 1)
- CSK (C-terminal Src kinase)
- CXCR5 (C-X-C motif chemokine receptor 5)
- DDX47 (DEAD-box helicase 47)
- DNMT1 (DNA methyltransferase 1)
- DPF2 (double PHD fingers 2)
- DYRK2 (dual specificity tyrosine phosphorylation regulated kinase 2)
- EIF3B (eukaryotic translation initiation factor 3 subunit B)
- ENTPD4 (ectonucleoside triphosphate diphosphohydrolase 4)
- EP300 (EP300 lysine acetyltransferase)
- ESR1 (estrogen receptor 1)
- FAM50A (family with sequence similarity 50 member A)
- HSPA1L (heat shock protein family A (Hsp70) member 1 like)
- HSPG2 (heparan sulfate proteoglycan 2)
- HTT (huntingtin)
- HUS1 (HUS1 checkpoint clamp component)
- IDUA (alpha-L-iduronidase)
- IGKC (immunoglobulin kappa constant)
- IL13RA1 (interleukin 13 receptor subunit alpha 1)
- IL22RA1 (interleukin 22 receptor subunit alpha 1)
- INF2 (inverted formin 2)
- ING1 (inhibitor of growth family member 1)
- ITGA2 (integrin subunit alpha 2)
- ITGB1BP1 (integrin subunit beta 1 binding protein 1)
- ITGBL1 (integrin subunit beta like 1)
- MLEC (malectin)
- MVB12B (multivesicular body subunit 12B)
- NEU2 (neuraminidase 2)
- NOP14-AS1 (NOP14 antisense RNA 1)
- NPEPL1 (aminopeptidase like 1)
- NPRL3 (NPR3 like, GATOR1 complex subunit)
- NRF1 (nuclear respiratory factor 1)
- NRXN2 (neurexin 2)
- NUBP2 (NUBP iron-sulfur cluster assembly factor 2, cytosolic)
- PARM1 (prostate androgen-regulated mucin-like protein 1)
- PIP (prolactin induced protein)
- PKLR (pyruvate kinase L/R)
- PPP1R14B (protein phosphatase 1 regulatory inhibitor subunit 14B)
- PTMA (prothymosin alpha)
- PTPRC (protein tyrosine phosphatase receptor type C)
- RBKS (ribokinase)
- REEP4 (receptor accessory protein 4)
- RPA1 (replication protein A1)
- RREB1 (ras responsive element binding protein 1)
- SCYL3 (SCY1 like pseudokinase 3)
- SND1-IT1 (SND1 intronic transcript 1)
- SYNRG (synergin gamma)
- TAF4 (TATA-box binding protein associated factor 4)
- TBC1D1 (TBC1 domain family member 1)
- TJAP1 (tight junction associated protein 1)
- TM4SF1 (transmembrane 4 L six family member 1)
- WSB1 (WD repeat and SOCS box containing 1)
- XK (X-linked Kx blood group antigen, Kell and VPS13A binding protein)
- ZKSCAN5 (zinc finger with KRAB and SCAN domains 5)

Down-regulated or lower (57):
- NTRK2 (neurotrophic receptor tyrosine kinase 2)
- BCLAF1 (BCL2 associated transcription factor 1)
- CYP1A1 (cytochrome P450 family 1 subfamily A member 1)
- ATP2A3 (ATPase sarcoplasmic/endoplasmic reticulum Ca2+ transporting 3)
- ZNHIT2 (zinc finger HIT-type containing 2)
- GABRR2 (gamma-aminobutyric acid type A receptor subunit rho2)
- RARB (retinoic acid receptor beta)
- FDFT1 (farnesyl-diphosphate farnesyltransferase 1)
- CEP83 (centrosomal protein 83)
- BCAT1 (branched chain amino acid transaminase 1)
- ATF5 (activating transcription factor 5)
- CDC27 (cell division cycle 27)
- ALPL (alkaline phosphatase, biomineralization associated)
- CALY (calcyon neuron specific vesicular protein)
- GYG2 (glycogenin 2)
- CPN2 (carboxypeptidase N subunit 2)
- UTP14A (UTP14A small subunit processome component)
- CPLANE1 (ciliogenesis and planar polarity effector complex subunit 1)
- CADM4 (cell adhesion molecule 4)
- PNLIPRP2 (pancreatic lipase related protein 2 (gene/pseudogene))
- RALB (RAS like proto-oncogene B)
- AKAP8 (A-kinase anchoring protein 8)
- DEPDC5 (DEP domain containing 5, GATOR1 subcomplex subunit)
- COL5A3 (collagen type V alpha 3 chain)
- DNAJC9 (DnaJ heat shock protein family (Hsp40) member C9)
- FOXD2 (forkhead box D2)
- ZNHIT6 (zinc finger HIT-type containing 6)
- LINC00588 (long independently transcribed non-coding RNA 588)
- RAC2 (Rac family small GTPase 2)
- ADCY2 (adenylate cyclase 2)
- NALF2 (NALCN channel auxiliary factor 2)
- ADAM28 (ADAM metallopeptidase domain 28)
- EIF1AX (eukaryotic translation initiation factor 1A X-linked)
- EFCAB11 (EF-hand calcium binding domain 11)
- BAX (BCL2 associated X, apoptosis regulator)
- APRT (adenine phosphoribosyltransferase)
- FOS (Fos proto-oncogene, AP-1 transcription factor subunit)
- CORIN (corin, serine peptidase)
- RETREG2 (reticulophagy regulator family member 2)
- ST3GAL6 (ST3 beta-galactoside alpha-2,3-sialyltransferase 6)
- APBA1 (amyloid beta precursor protein binding family A member 1)
- SBSPON (somatomedin B and thrombospondin type 1 domain containing)
- KPLCE (KPRP N-terminal and LCE C-terminal like protein)
- HFE (homeostatic iron regulator)
- NR2F6 (nuclear receptor subfamily 2 group F member 6)
- EPAS1 (endothelial PAS domain protein 1)
- ZNF783 (zinc finger protein 783)
- GAPDH (glyceraldehyde-3-phosphate dehydrogenase)
- PIN1 (peptidylprolyl cis/trans isomerase, NIMA-interacting 1)
- REX1BD (required for excision 1-B domain containing)
- C6orf62 (chromosome 6 open reading frame 62)
- LSR (lipolysis stimulated lipoprotein receptor)
- FASTKD1 (FASTK mitochondrial RNA regulator 1)
- ZNF79 (zinc finger protein 79)
- CREB1 (cAMP responsive element binding protein 1)
- CD207 (CD207 molecule)
- ELAVL1 (ELAV like RNA binding protein 1)
